Organism: Homo sapiens
Source: Harmonizome dataset LINCS L1000 CMAP CRISPR Knockout Consensus Signatures
Set type: gene perturbation
Association: gene-gene associations by differential expression of gene A following perturbation of gene B
Measurement: gene expression by L1000 assay

Increased expression (250):
KRT7, CSTA, TACSTD2, IFI27, ANXA1, ATF3, ADIRF, CYP4B1, SLPI, TM4SF1, KRT13, GPRC5A, ALOX5, UCHL1, KRT15, MAL, KRT19, ANXA3, TNFSF10, RGCC, H2AC6, S100A8, CDKN1A, ISG20, EMP1,
S100A9, MX1, MALL, HSPA1A, LTF, TFPI, TSPAN1, LAMP3, MT1M, CAV2, FXYD3, VAMP8, MT1X, DKK1, GRB7, ZBED2, MT1G, DEPP1, SLC1A1, ANXA2P2, YPEL5, WFDC2, AKAP12, LGALS13, LBH,
DEFB1, CXCL8, PERP, ZNF185, CAPG, POU2AF1, CHST15, TMEM243, HSPA6, H2BC5, IL1RN, NCF2, SPRR3, GLUL, ALDH5A1, COBL, ASNS, MT1F, FXYD5, MSMB, HSPH1, LY96, TP53I3, RND3, CETN2,
GOLT1B, SERPINA1, IFI44, JPT1, MSLN, CLU, CSRP2, CAST, NEDD9, MT1H, POLR2D, DHRS9, SERPINB1, LAMC2, OXTR, PLSCR1, AREG, CYTH1, AQP1, CRIP1, SCEL, KRT17, FIS1, ID3, FOLR1,
CES1, EGFL6, CHMP4A, DNAJB9, ICAM2, S100P, TRAM1, ISG15, PPP1R15A, TMEM140, STON1, GPX3, MUC5AC, SORBS2, TGM2, KCNJ16, H1-2, CFI, CAV1, CIAO3, RELB, MME, LTBP2, ELOVL2, EZR,
CD38, SCGB1A1, ETHE1, AKR1C2, IGFBP6, MVP, C5AR1, MT1E, KRT14, NEU1, CFB, MT1HL1, ACAA1, TP53TG1, IFI16, TRIM8, CLDN5, IFIT1, CEACAM6, SLC7A7, FLRT3, TRIM29, ALDH3B1, PMAIP1, CRYAB,
GADD45A, PPP1R3C, TRIM22, ABLIM1, CYBA, UBE2L6, MUC16, ANXA11, KRT5, SLC6A14, KLF6, HMGA1, CHI3L2, MT2A, CHRDL1, CCNG2, STEAP1, CNOT4, AGPS, RRAGD, IFNGR1, BCL2L1, FABP5, IQCK, LAMB3,
SLC25A46, ME2, OGA, RRAD, STX12, DAXX, S100A14, TSC22D3, CD59, PTEN, BUD31, BTG3, IFIT3, MLF1, RAP1B, PMEPA1, IL15, MDK, MET, TNS1, PGD, CLEC3B, IFT57, SGCE, SCN3A,
C14orf132, SERPINB8, MARCHF5, GLOD4, TFRC, ARHGAP29, ITM2C, CYP1B1, SGK1, RRAS2, KYNU, SAT1, CCDC28A, NEBL, SOX11, MREG, SPTBN1, FZD6, ELF3, ALDH1A1, MYO1C, PLGRKT, LMBRD1, ANXA2, ARPC1B,
CCN2, EMP2, AKAP9, LEPROT, CDH1, KRT18, CD55, CLDN7, ITCH, SYNE3, BCAT1, BEX4, VAMP5, ETNK1, MZB1, MNAT1, LMO2, LRRFIP1, RPS6KA2, CTSS, DNAJB1, EIF5A, NTRK2, BBOX1, CLIC3

Decreased expression (250):
MAP7, RPS4Y1, CGA, CXCL14, TOX3, DEGS1, PRDX2, TMEM158, DACH1, SRC, HS2ST1, IKZF1, ESR1, SLC39A6, SLC7A5, LGR5, MEIS2, WT1, PAK1, HOXC6, SLC37A4, GAS1, RAPSN, NTS, H1-0,
LRIG1, TLE1, WDR7, AKR7A2, PRC1, DLK1, COPS7A, MBL2, TBL1X, PRKACB, USP7, TGFBR3, TFF3, CD36, DNAJA3, IMPA2, ATP8A1, KIF20A, LAPTM4B, PDHX, GATA6, AURKB, AKAP8, INSIG1, TNC,
EPHB2, NFATC3, IARS2, ENC1, RXRA, STUB1, MAP3K5, HSDL2, NSMF, GSTT1, NVL, HNRNPH3, SLC26A2, PTK2, NANOG, LMNB2, SYNJ2, SKP2, FKBP10, ENG, GUSBP3, SERPINE2, KDM5D, FAM120A, THAP12,
LARS1, JMJD6, NUSAP1, GLG1, TRAF5, KRT20, INSM1, CPB1, CST7, RAD23B, MARCHF3, ENO3, COQ8A, ABCA2, PFKL, PHACTR2, SKIC2, GPAA1, RTN2, NAV2, CLC, CLCA1, PRKCB, TRIM44, PCSK1,
ABHD6, CYP2A6, CTSV, ACTA1, TBC1D4, UBE2S, CDH11, SLC3A1, TGFB1, NOTCH1, ACADVL, GZMA, DHFR, DEFA5, DSE, FOXF1, SFRP1, TYRP1, SLC27A2, DSC1, EPHA4, SUCLG2, TLE4, MEN1, AMIGO2,
COL4A5, IDO1, PDGFD, VPS13A, LUC7L3, NDUFB4, NELFB, HDC, GANAB, SRP9, FCER1A, ZNF91, PLAT, MICALL1, DHCR7, NDUFC1, ENPP1, H2AZ1, MMP3, GPR88, XYLT1, SEC16A, CROCCP2, NBPF10, KLRK1,
PLA2G7, PLXNC1, NSD2, P4HB, SUN2, TUBGCP3, PMP22, KRT2, RBBP7, UGT2B17, HAUS3, LMNB1, PRUNE1, PRG2, IL20RA, LSM5, TNNI2, HOXB6, ADCY2, ZWINT, PDIA3, HNRNPA3, CDC20, KCTD5, H2AX,
FEN1, SNRNP70, GATAD2A, ACTN1, SRPRA, RPS6KA5, HIP1, EGLN3, CD84, PDLIM5, GRIA2, NUCKS1, RPA1, DNMT1, ACSL1, FOXM1, RGS5, RNF130, KCNE4, PLCXD1, TARDBP, NFASC, HMG20B, PMEL, ITGA2B,
HOXB5, BASP1, ELAPOR1, NDRG1, SIDT2, SREBF1, RBM26, PAX6, EML3, HAL, FBN1, NFE2L3, ENO2, TMEM63A, CX3CR1, SETD1B, LONP2, ICMT, LEFTY1, ALG8, EPHB3, KLF9, SQSTM1, ADGRA3, CDHR1,
SLC29A1, PLOD2, BCAT2, ATP8B1, TPI1, RNF167, CENPF, PTTG1, GZMK, DDX39A, PSRC1, TECR, CXCL9, NEO1, PRKDC, LIG1, PPA2, MYBPC2, REG3A, PDGFC, LBR, NR2F1, TARP, KLHDC3, IPO9

Set: IL1RL1
interleukin 1 receptor-like 1. The protein encoded by this gene is a member of the interleukin 1 receptor family. Studies of the similar gene in mouse suggested that this receptor can be induced by proinflammatory stimuli, and may be involved in the function of helper T cells. This gene, interleukin 1 receptor, type I (IL1R1), interleukin 1 receptor, type II (IL1R2) and interleukin 1 receptor-like 2 (IL1RL2) form a cytokine receptor gene cluster in a region mapped to chromosome 2q12. Alternative splicing of this gene results in multiple transcript variants. [provided by RefSeq, Jul 2008] (NCBI Entrez Gene Database, 9173)
Link: https://ncbi.nlm.nih.gov/gene/9173
